Gene set: Accumulate Type2 Alpha-Ketoglutarate Tet-Tdg GSE106177 1
Species: Homo sapiens
Database: Enrichr library RNAseq Automatic GEO Signatures Human
Study: GSE106177
Set type: genes differentially expressed between conditions of a GEO RNA-seq study

Up-regulated or higher (250):
ABCG2 ACTN2 AFG2A ANP32E ANXA10 ARHGAP20 ATRIP AXL BAZ1B BRD8 BRIX1 C21orf58 CAPRIN2 CASP8AP2 CBX1 CBX5 CCDC134 CCDC34 CCDC59 CCP110 CDC5L CDCA4 CDK5RAP2 CENPB CENPC
CENPL CENPS-CORT CEP152 CEP162 CEP295 CEP57 CEP57L1 CEP78 CETN3 CHAC2 CHERP CKAP5 CKS1B CMSS1 CNTLN CNTN1 CNTNAP5 COQ2 CRACD CTDSPL2 CWF19L2 DDX11 DDX55 DIAPH3 DIRAS3
DMC1 DNA2 DNMT1 DPF1 DSN1 DYNC2I2 ECT2 EED EMC3-AS1 EME1 EPB41L2 EPB41L4A ESF1 ETV1 EXOSC2 EXOSC6 EXOSC8 EXOSC9 FAF1 FAM161A FANCE FANCG FANCM FIGNL1 FKBP4
GBP4 GINS4 GLMN GPSM2 H2AZ2 H2BC4 H2BC5 H2BC6 H2BC8 H4C1 HAND2 HAUS3 HAUS5 HGF HMGB1P21 HMGB3 HMGN5 HNRNPA3P6 HNRNPH3 HNRNPR HPRT1 IFT56 IFT88 KCTD3 KIAA0586
KIF24 KNSTRN LCORL LDB2 LIN52 LRR1 LRRCC1 LTV1 LUM MAGI3 MCM3 MCM8 METAP2 MIS12 MIS18A MLH1 MMP16 MNS1 MPHOSPH9 MRE11 MSH5-SAPCD1 MSH6 MTHFD1 MXD3 MYB
MYLIP MYO19 NAA15 NAA16 NAE1 NAP1L4 NASP NAT10 NCAPH2 NEMP1 NEURL1B NOL8 NOP58 NPAT NPM1P27 NPR3 NRM NT5C3A NUCKS1 NUCLEOLIN NUP107 NUP43 NUP50 NUP88 OBI1
OTUD7A PARP1 PAXBP1 PCDH18 PDS5B PER3 PHF19 PHIP PKDCC PLCL1 POLA1 POLA2 POLD3 PPP4R1 PPP4R3A PRDM8 PRPF4 PSIP1 PTN RAD21 RAD51C RAD54B RCC1 RFC1 RFC2
RFC4 RFC5 RIF1 RMI1 RNF168 RP11-1264N5.1 RP11-22B23.1 RP11-315D16.2 RP11-449H3.3 RPA1 RPF2 RSBN1L RTTN RUNX1T1 RUVBL1 SAMD1 SAP30 SART3 SASS6 SCLT1 SERBP1 SETBP1 SFMBT1 SLC14A1 SLF1
SLIT2 SLTM SMARCA5 SMC2 SMC3 SMCHD1 SNRPD1 SNRPF SOST SPC25 SPIN4 SPOCK3 SRSF10 SSRP1 SSX2IP STMN1 SULT1B1 SUPT16H SYNM TAF5 TBC1D8 TBX18 TCEA1P2 TCOF1 TEDC1
TERF1 TFAP2D THAP12 THOC1 THOP1 TMEM106C TNRC6C TONSL TOPBP1 TPR TSHZ1 TSPAN8 TSR1 TTF1 U2SURP UBR7 UCHL5 USP1 USP13 USP37 UTP18 VAPA WDHD1 XRCC2 ZNF826P

Down-regulated or lower (250):
ABCC1 ABLIM3 AC063976.7 AC156455.2 ACCS ACSF2 ACTN1 ADAM12 AFP AKIRIN1 ALS2CL ANKRD1 ANO10 ANXA4 AP5Z1 APBB2 ARFGAP1 ARHGAP27 ARHGAP31 ARHGEF10L ARL8A ARL8B ARMC9 ASAH1 ATOSB
ATP6AP1 ATP6AP2 ATP6V1B2 AVL9 B3GNT2 BCL9L BLCAP BSG CALD1 CAP2 CCDC9B CCNG2 CCNJL CD81 CDIPT CELF2 CHMP2B CHPF2 CHPT1 CLDN11 CLDN14 CNOT12 COLGALT1 COQ10B CPPED1
CTSA CTSD DAB2 DAPK3 DESI1 DGKG DIP2C DNAAF9 DNAH5 DNAJB2 DORIP1 DRAM1 DYM DYNC1I1 DYSF EIF4EBP2 EMC10 EPAS1 EXOC1 EXT1 EXTL3 F2RL1 FAP FBLIM1 FBXL17
FBXL8 FBXO32 FKBP9 FLYWCH1 FNDC3B FRMD6 FYN GABBR1 GBA1 GIPC1 GJA1 GM2A GNS GOLT1B GPX4 GREM1 GRN GSK3B GYS1 HBP1 HEXA HM13 HMGCR HMGCS1 HOMEZ
HPS1 HSPB8 IFNGR1 IGF2R IGFBP7 INHBA IQSEC2 ITGA5 JAK1 JCAD JHY KLHL24 LAMP1 LAMP2 LAPTM4A LASP1 LENG8 LIMS1 LOX LOXL2 LRP1 LSS MAP1LC3A MAP1LC3B MARCHF8
MEF2D METRN MGAT4B MMP15 MOSPD1 MROH1 MSMO1 MT-CO1 MTMR3 MYL9 MYO1E NABP1 NAT9 NATD1 NCOA4 NCSTN NDRG3 NDST1 NRP2 OAT OSBP P4HA2 PANX2 PCDH1 PDLIM4
PEA15 PHETA1 PI4K2A PIK3IP1 PIK3R2 PIP4K2C PIP5K1C PLBD2 PLEKHM1 PLEKHM1P1 PNRC1 POFUT2 PON2 PPM1H PPP1R3B PRRC1 PSAP PXDN RAB11FIP5 RAB1B RAB5B RETSAT RHOBTB1 RHOQ RIOK3
RNASE4 RNF185 RP11-81B10.2 RP11-927P21.5 RP13-104F24.1 RP4-777O23.3 RRAGC RSU1 SAMD4A SAMD8 SAMTOR SC5D SERINC5 SERPINE1 SETD7 SIM2 SLC17A5 SLC22A15 SLC2A1 SLC2A6 SLC35C1 SLC35E1 SLC38A7 SLC46A3 SMURF1
SNHG33 SNX29 SPARC SQSTM1 SSH3 STAT2 STX12 STX6 TAPBP TAX1BP3 TBC1D10A TBC1D20 TBCEL TBX15 TES TMBIM1 TMEM165 TMEM87B TNFRSF10B TOLLIP TP53INP2 TPCN1 TPM1 TPP1 TPRG1L
TRAM2 TRIM22 TRIO TRPM4 TSPAN9 TSPO UBE2H UBE2Z UCHL1 UGCG ULK1 UNC93B1 VAC14 VPS41 VPS53 WDR26 WIPI1 YPEL2 YPEL5 ZFYVE1 ZNF319 ZNF432 ZNF469 ZNF841 ZSWIM4
